Gene set: CPC006 A549 6H-bml-259-80.0
Species: Homo sapiens
Database: Enrichr library LINCS L1000 Chem Pert
Set type: genes differentially expressed after treatment with a drug or compound
Resource: https://clue.io/

Up-regulated or higher (85):
- ABCE1 (ATP binding cassette subfamily E member 1)
- ADCK2 (aarF domain containing kinase 2)
- AKAP9 (A-kinase anchoring protein 9)
- ALOX5AP (arachidonate 5-lipoxygenase activating protein)
- ANKRD12 (ankyrin repeat domain 12)
- ANKRD26 (ankyrin repeat domain 26)
- APOA1 (apolipoprotein A1)
- APOE (apolipoprotein E)
- ARHGAP35 (Rho GTPase activating protein 35)
- ATP2B3 (ATPase plasma membrane Ca2+ transporting 3)
- BABAM2 (BRISC and BRCA1 A complex member 2)
- BMP2 (bone morphogenetic protein 2)
- BNIP3L (BCL2 interacting protein 3 like)
- BRD3OS (BRD3 opposite strand)
- C1orf56 (chromosome 1 open reading frame 56)
- CAPG (capping actin protein, gelsolin like)
- CASP10 (caspase 10)
- CCND2 (cyclin D2)
- CCR1 (C-C motif chemokine receptor 1)
- CD81 (CD81 molecule)
- CDC14A (cell division cycle 14A)
- CEP68 (centrosomal protein 68)
- CLU (clusterin)
- COMT (catechol-O-methyltransferase)
- COX7C (cytochrome c oxidase subunit 7C)
- CTAGE11P (CTAGE family member 11, pseudogene)
- DDB2 (damage specific DNA binding protein 2)
- DDX28 (DEAD-box helicase 28)
- DDX31 (DEAD-box helicase 31)
- DEPDC1 (DEP domain containing 1)
- DNAI2 (dynein axonemal intermediate chain 2)
- EDEM3 (ER degradation enhancing alpha-mannosidase like protein 3)
- ENDOU (endonuclease, poly(U) specific)
- ENPP1 (ectonucleotide pyrophosphatase/phosphodiesterase 1)
- ENSA (endosulfine alpha)
- ETF1 (eukaryotic translation termination factor 1)
- GAPDH (glyceraldehyde-3-phosphate dehydrogenase)
- GGCX (gamma-glutamyl carboxylase)
- GNL3L (G protein nucleolar 3 like)
- HLTF (helicase like transcription factor)
- HNF4A (hepatocyte nuclear factor 4 alpha)
- HOOK2 (hook microtubule tethering protein 2)
- HSPG2 (heparan sulfate proteoglycan 2)
- ID3 (inhibitor of DNA binding 3)
- ID4 (inhibitor of DNA binding 4)
- IDUA (alpha-L-iduronidase)
- IFT81 (intraflagellar transport 81)
- IGKC (immunoglobulin kappa constant)
- IL27RA (interleukin 27 receptor subunit alpha)
- INTS9 (integrator complex subunit 9)
- ITCH (itchy E3 ubiquitin protein ligase)
- ITGA2 (integrin subunit alpha 2)
- ITGB5 (integrin subunit beta 5)
- KCNMA1 (potassium calcium-activated channel subfamily M alpha 1)
- KERA (keratocan)
- KLHL26 (kelch like family member 26)
- KRIT1 (KRIT1 ankyrin repeat containing)
- LAMB4 (laminin subunit beta 4)
- LAMP2 (lysosome associated membrane protein 2)
- LSM14A (LSM14A mRNA processing body assembly factor)
- MARS1 (methionyl-tRNA synthetase 1)
- MIA2 (MIA SH3 domain ER export factor 2)
- NAP1L1 (nucleosome assembly protein 1 like 1)
- NHLRC2 (NHL repeat containing 2)
- NR0B1 (nuclear receptor subfamily 0 group B member 1)
- NR0B2 (nuclear receptor subfamily 0 group B member 2)
- NRG1 (neuregulin 1)
- NRSN2 (neurensin 2)
- NRTN (neurturin)
- NRXN2 (neurexin 2)
- ODR4 (odr-4 GPCR localization factor homolog)
- OR10J1 (olfactory receptor family 10 subfamily J member 1)
- P4HA2 (prolyl 4-hydroxylase subunit alpha 2)
- PIGF (phosphatidylinositol glycan anchor biosynthesis class F)
- PTMA (prothymosin alpha)
- SYNRG (synergin gamma)
- TBC1D1 (TBC1 domain family member 1)
- TCF12 (transcription factor 12)
- TNFAIP8 (TNF alpha induced protein 8)
- UBQLN2 (ubiquilin 2)
- ULK2 (unc-51 like autophagy activating kinase 2)
- USP14 (ubiquitin specific peptidase 14)
- ZKSCAN4 (zinc finger with KRAB and SCAN domains 4)
- ZNF329 (zinc finger protein 329)
- ZNF821 (zinc finger protein 821)

Down-regulated or lower (69):
DEGS1, ATP2B1, ESRRA, EGFR, ECD, CPN2, CA14, PCM1, GTF2E2, ELK4, FZD9, PSME2, RFC2, CNDP2, ATXN7L1, DIAPH1, FOXO4, AGPAT4, BECN1, APBA1, TGFB2, COPS8, ARHGEF40, ASB1, MAMLD1,
CCNC, ICAM3, COPZ2, BRD4, SATB1, PTPRF, BIN1, ADCY2, CALML5, C1orf35, PSMA7, APAF1, ELOVL5, GLP2R, ACHE, ITGB5, RPN1, ATXN3, CYP4B1, CHRNG, APPBP2, CSRP1, NENF, DAXX, PGM1,
BHMT, CHIC2, HGF, DDR1, OXCT1, AGK, ATP2C1, DSP, CHML, HROB, PPP1R17, AMPD2, DBH, CD86, ADM, CD6, CLEC16A, BABAM2, PLA2G15
